Perturbed factor: TFDP1 (DataSet_02_71)
Organism: Homo sapiens
Source: KnockTF
Method: differential expression after knockdown or knockout of a transcription factor or cofactor; direction is not given

Most changed genes, in the source's order (500):
NCAM1, SAG, CDH8, GSTM5, NRP1, CYP4F2, TUBG2, ATP6V1G2, PCDH10, LRRC2, PRKCH, MYOF, IL1B, SIDT1, TRIM6-TRIM34, PHEX, BMP7, NRXN3, STK32A, DENND2D, LSP1, LPAR6, HSF5, RBP3, USH2A,
DPYSL5, WWTR1, MYBPC3, SALL4, ALDH7A1, ZBTB7C, B3GALT2, PRTG, PSG4, CHN2, RND3, IGSF9B, ZNF365, NTRK3, CSF1R, GRIA3, ZMAT4, ARHGEF10L, PRDM16, NPAS3, LAIR1, ZFP2, FBN3, IGFBP2, GRAMD2A,
PCDHAC2, CYP4X1, GJB5, AMOTL2, NECAB2, IPCEF1, PDE1A, CDH16, CLEC7A, CNTN6, SCNN1B, PARVG, PLA2G2F, LRRC19, BPESC1, PKD1L2, SLC9A9, SYCP3, LRP2, OPRM1, C1orf21, RSPH10B2, SLC6A4, KLHDC9, MAPK4,
SDR9C7, INSYN2B, KMO, CD244, FST, KRT42P, CHRNA3, FERMT1, GABRA4, CNDP1, LINC02908, MYL7, SLC22A14, ARSI, ASB2, JAML, CSF2RB, FRY, CDH13, LGSN, ZNF385D, JAM2, MEGF11, GCNT1, UTS2R,
H3C6, EYS, LOC100130950, PGBD3, LRRC1, GNA14, CCDC68, LMCD1, H4C12, RASGRF1, ABCB11, GLI2, SULT2A1, KCNJ2, MDFIC, SLC6A1, COLEC12, NPNT, CXCR2, EPHA10, CYP26C1, NWD1, GOLGA6B, RNF135, ZFR2,
TTLL10, GRM2, CLCN1, ZFP28, DMRT2, SHISAL2A, PGR, CDHR2, TLL2, WFDC1, IL21R, SIGLEC5, SEMA5A, HUNK, RORC, MYLK4, SPEF2, INAVA, MUC6, SIGLEC15, ADRB1, GHR, CPM, CHRFAM7A, NSG2,
CHST6, PSG3, LOC344967, SNX31, FAM180A, ZNF827, CACNB4, MT3, MRGPRG, FBLIM1, NPM2, MARK1, BCL11A, CRISPLD1, BARX1, MRO, PAQR5, ABCA9, FCRL1, C8orf34, SOX11, TRIML1, EFCAB6, SLC35F1, LRRTM1,
LINC03040, PPP1R3A, EPSTI1, CDH5, CALD1, SIGLEC10, EDN2, SEMA3D, PLEKHG3, FAM110B, CDHR4, MAGEB16, KCNMB2, SIGLEC14, CCN6, PROC, HOXD1, TMEM132B, TACC2, NRCAM, ATP2C2, SNCAIP, PCYT1B, PLXDC2, SLC25A27,
HKDC1, B3GNT7, PPP1R9A, PRDM9, BAALC, ISLR2, SNX20, PARM1, RXFP1, CD163, ALOXE3, EPHB3, TMEM119, GRM7, PRSS50, GIMAP1, C10orf105, ZBTB20, MIR17HG, SCN8A, FHL1, CD79B, LY6G6D, BOLL, SCNN1A,
RARRES1, CAMK2D, SPI1, SIGLEC6, ZBTB16, MAP1LC3A, PLXDC1, FCGR2B, PGM1, B3GAT1, PPP4R4, HIF3A, LRP3, OIT3, ESRRG, EPS8L3, UGT1A7, TBC1D26, FOLR2, JAG1, TMEM151A, CHST13, CYP17A1, NCF4, LILRA2,
COBLL1, POM121L9P, SLC5A10, ADAMTSL3, ABCA4, SIGLEC12, HAL, ADA2, CIMIP2A, PCOLCE2, SELPLG, ALLC, SPATA6, HMOX1, IGFBP3, CABP1, CTRC, C1QTNF1, OR10K1, CD300A, SLC7A7, GGT5, HHAT, SLC9A7, ZNF532,
SLC1A3, ISM2, MMP9, COL20A1, HAS1, PRPH2, MYOT, ANO1, CD180, SYT6, CHRNA1, TRIM55, GRIK4, CACNA2D1, PROM2, KCNT2, OR51E2, KCND3, GLOD5, PTCRA, MIXL1, SRL, TOX, VGLL3, EBF2,
PLXNA4, INMT, KRT13, ULK2, POLR2J2, PRODH, CD74, RASSF2, DNAH12, GALNT9, LRRC25, TEKT3, ARNT2, CCT8L2, CHI3L2, MATN2, CTNNA2, CASQ1, HTR7, DACT2, EPHA1, CBY2, RPPH1, IL20RA, ATP8B1,
EYA4, VSTM2L, DTX1, PPP1R1A, YAP1, NLRP12, KAAG1, DPYSL4, UNC5D, TUB, S1PR3, CIDEC, DKFZp434J0226, PLXNA2, LILRA6, TFDP1, PKD2L2, ACOT1, IL1RN, CKM, MBNL3, C22orf23, LGALS2, SPMAP2, TMEM63C,
FAM20C, TEKT2, DENND1C, HLA-DRA, ASB5, NOG, SH2D1A, ARMH1, MAF, COL4A6, GDF1, SCARNA13, SNRPN, TYROBP, ALB, MUC4, DDO, LOC100268168, ITGB2, CREB3L3, ARHGAP10, SCTR, BST1, DDX25, LOX,
ENAM, SCN7A, SRRM4, UNC45B, RBMS3, GADL1, ADRA2A, SORBS2, CATSPERT, ACTG2, PRSS12, SGSM1, NPTX1, HOPX, PSG9, PRKD1, GALNT17, SLC22A25, KIAA1671, LRRC10B, CPLX3, CES1P1, TMEM150C, SPON1, PCDH20,
LILRB3, CLDN14, ZNF618, KLF7, LY6G6C, CCN5, ART3, ABLIM1, BEX3, SYCN, LGALS9, PMEPA1, CLEC4M, RFPL1, OR2T8, APBB1IP, AKR1B10, MAGEA10, PAPPA, RAET1K, H1-6, BAIAP2L2, CDH15, SORL1, CDYL2,
CFAP96, LAMA2, CAPN11, CSH2, GAGE12J, A2ML1, GPHA2, HNF1A, WDR93, ACMSD, PLA2G4D, ANO5, HSPB7, ZFP42, CALHM3, CLLU1, LYPD5, ERMN, LRRN3, PTPRM, CAPNS2, ACVRL1, DUSP6, TNFRSF11A, NCF1B,
MYL11, IFITM5, PATL2, ITGB7, ARX, CELF4, CBLN1, GLI3, F3, B4GALT6, KLK10, SLC5A12, WNT3A, NEK10, PDE7B, LRRC14B, POTEF, RD3, GAS2L2, STK31, KCNG2, SDC2, FCGR1A, H4C4, MAP1S,
RAX, CORO1A, CHI3L1, PLA2G2A, DUOX2, H2BC20P, PTP4A1, SLA, FCGR3B, PDCL2, MFAP4, SPATA21, HSD3B1, H4C2, INPP5D, STAB2, EML5, F10, PSCA, OSBPL1A, WIPF1, NXNL2, TRIM9, TECTA, IRF5
